Organism: Homo sapiens
Source: Enrichr library Sciplex Drug Perturbation Signatures 2025
Set type: genes differentially expressed after treatment with a drug or compound
Resource: https://jaspar.elixir.no/

Up-regulated or higher (499):
AAGAB, ABCC3, ABR, ABTB3, ACBD6, ACSL4, ACTG1, ACTN4, ACTR2, ADAR, ADCY7, ADGRG6, ADIPOR2, AHCYL2, AHNAK2, AKAP12, ALDH1A1, ALDH3A1, ALDH3B1, ALPK1, ANAPC16, ANKMY1, ANKRD50, ANP32A, ANXA1,
ANXA11, AP2M1, APBB2, ARHGAP11B, ARHGAP35, ARHGEF28, ARHGEF40, ARHGEF9, ARID1A, ARID2, ARMC9, ASPH, ASRGL1, ASTN2, ASXL1, ATAD2, ATG10, ATG7, ATXN7L1, BABAM2, BASP1, BAZ1A, BAZ2B, BCAR3, BCAS3,
BCL7C, BICC1, BICRAL, BMP6, BMPR1A, BOD1L1, BRAT1, BRCA1, BTBD7, CACNG8, CADM1, CADM2, CAMK2D, CASP8AP2, CAVIN1, CCDC14, CCDC57, CCND1, CD81, CDC25C, CDC42BPB, CDCA2, CDH2, CDK6, CDKAL1,
CEMIP, CENPF, CENPI, CENPK, CENPP, CENPU, CEP128, CFAP44, CHCHD3, CHD1L, CHEK2, CHLSN, CKAP5, CNOT10, CNTLN, COA1, COL18A1, COL26A1, CPEB3, CPLX2, CRACDL, CSDE1, CSGALNACT1, CSTPP1, CTCF,
CTNND1, CUX1, CYBA, CYP20A1, CYP24A1, CYRIB, DCAKD, DDX46, DDX56, DDX6, DENND5B, DHDDS, DHRS3, DHRS7B, DHX29, DIAPH3, DIDO1, DIS3L2, DLG5, DNMT3A, DST, DSTYK, DTL, DUSP11, DYRK1A,
ECE1, ECT2, EEF1A2, EEF2, EFNA5, EHD2, EHMT1, EIF3B, EIF3I, EIF4G3, ELF3, ELOVL6, ERCC1, ERH, EVL, EXOC6, EZH2, FAM193A, FANCI, FBXL20, FBXO21, FCHSD2, FDPS, FGD6, FKBP5,
FLNA, FNDC3B, FOXK1, FTO, FXN, GALNT10, GALNT18, GATA3, GATAD2B, GCLC, GFRA1, GGA2, GINS1, GLI2, GMDS, GPR135, GREB1, GRIPAP1, GRN, GSTP1, GTF2H3, H1-3, H3-3B, HDHD3, HIPK2,
HNF1B, HNRNPLL, HNRNPUL1, HOMER2, HS2ST1, IER5L, IFT38, IGF1R, IGF2BP3, IGFBP4, ILF3, IMMP2L, ITFG2, ITGB1, ITGB3BP, ITPR3, IWS1, JAK1, KANK1, KATNIP, KDM2A, KIF16B, KIF2A, KIFC3, KLHL29,
KMT2C, KNTC1, KRT7, KRT81, KYAT1, KYNU, LASP1, LCOR, LIMCH1, LPP, LRCH3, LRP11, LRP5, LRP6, LRRC58, LRRFIP2, LUC7L3, MACROD1, MALRD1, MAML3, MAP2K5, MAP3K3, MAP3K4, MAP4K4, MAPK1,
MARK2, MATN2, MAU2, MBNL1, MCM4, MDN1, MED13L, MED15, MGST1, MICU1, MLLT3, MORC4, MPG, MRPL13, MRTFA, MRTFB, MSH3, MUC5AC, MYBL1, MYEOV, MYH9, MYO10, MYO1E, NACC1, NASP,
NBR1, NCAPD2, NCAPG, NCK1, NCOA3, NDUFAF6, NEBL, NEDD9, NFATC3, NFIA, NHP2, NHSL1, NIPSNAP1, NOP53, NOTCH3, NPAS2, NR3C1, NR5A2, NRP2, NSD2, NSMCE2, NUDT5, NUMA1, NUSAP1, OSBPL10,
PABPC1, PACS1, PARD3, PARD3B, PARD6B, PARN, PBX3, PCDH9, PCF11, PDE1C, PDE4D, PDPR, PDSS2, PFN1, PIR, PLD5, PLEKHA6, PLEKHA7, POLA1, POLA2, POTEF, PPIG, PPM1E, PPP2R2C, PRAG1,
PRICKLE2, PRIM2, PRKDC, PSD3, PSEN1, PSMB7, PSMD1, PSPC1, PTK2, PTPN14, PTPN3, R3HDM2, RAD51B, RAI14, RANBP2, RANBP9, RAP1GAP, RBBP5, RBBP7, RBL1, RBM20, RBM3, RBMS1, RBMX, RBPJ,
RERE, RHBDD1, RHOBTB1, RICTOR, RNASE12, RNF130, RNF41, RNF43, RORA, RPAIN, RPL12, RPL13A, RPL18, RPL27, RPL27A, RPL28, RPL30, RPL39, RPL4, RPL6, RPL8, RPLP1, RPS14, RPS15, RPS16,
RPS2, RPS20, RPS3, RPS6KA3, RPS6KA5, RPS7, RPS8, RPS9, RRM1, RSL24D1, RSPO3, RSRP1, RTF1, RUFY2, S100A6, SCAPER, SDK1, SEMA3C, SEPTIN10, SERBP1, SERP1, SERPINE1, SETD2, SH3PXD2A, SH3RF1,
SIPA1L1, SKAP2, SLC10A7, SLC23A1, SLC25A37, SLC35F3, SLC38A10, SLC39A11, SLC39A6, SLC7A11, SLCO3A1, SLF2, SLIT3, SLX4IP, SMAD6, SMARCA2, SMARCAD1, SMC3, SMIM14, SMYD3, SNRPA, SNX8, SOS2, SPATS2L, SPECC1,
SPG11, SPIDR, SPPL3, SRBD1, SRC, SRRM1, SRRM2, ST3GAL5, STAM, STAM2, STAMBP, STAT1, STAU1, STK24, STK39, STRN3, STX1A, STXBP1, STXBP5, SULF2, SUPT3H, SYNJ2, TAF1, TBC1D5, TBCD,
TESC, TFAP4, TFDP2, THADA, THSD4, TIMP2, TKT, TLK1, TLN1, TMCC1, TMED7, TMEM127, TMEM135, TMEM64, TMPO, TMSB10, TNFAIP8, TNS3, TOP2A, TOP6BL, TRAK1, TRAPPC9, TRIM25, TRIM37, TTC7A,
TTF2, UBAP1, UBASH3B, UBE2G1, UBL4A, UBTF, UBXN2A, UCHL1, UHRF2, ULK1, UNK, UNKL, USP12, VCAN, VEZT, VGLL4, VIM, VPS29, VPS36, VRK1, VTN, WASF2, WDPCP, WDR25, WDR76,
WNK1, WWOX, XPO1, XPR1, YEATS2, YY1, ZBTB20, ZBTB38, ZBTB44, ZC3H3, ZC3H4, ZCCHC7, ZDHHC12, ZFHX3, ZFP36L1, ZMAT4, ZMYND8, ZNF148, ZNF43, ZNF592, ZNF609, ZNRF1, ZNRF3, ZRANB3

Down-regulated or lower (500):
ABCC1, ABCC2, ABCC4, ABI2, ACACA, ACIN1, ACSL3, ADAM10, ADAM17, ADAM9, ADGRL2, AFF4, AGO3, AGR2, AHI1, AKAP13, AKIRIN1, AKR1B10, AKR1C1, AKR1C2, AKR1C3, ALDH3A2, ALG8, ANAPC5, ANKRD44,
ANP32B, ANXA4, ANXA7, ARF4, ARFGEF2, ARHGAP18, ARHGAP24, ARHGAP26, ARHGAP5, ARHGEF12, ARID4B, ARIH1, ARL15, ARMH3, ASCC2, ASCC3, ASH1L, ASXL2, ATG13, ATOSA, ATP1B1, ATP1B3, ATP2B1, ATP8B1, AVPI1,
BAIAP2L1, BCL11B, BHLHE40, BIRC6, BPTF, BRD4, BRI3BP, CA12, CACNA1D, CALD1, CALM1, CALR, CANX, CATSPERB, CCDC34, CCNI, CCT4, CD44, CD46, CEACAM6, CELSR1, CERT1, CFH, CHD9, CHFR,
CHORDC1, CHPT1, CLCN3, CLINT1, CLIP1, CLIP2, CLMN, CNOT4, CNTN1, CNTNAP3B, COL4A4, COL4A5, COPB1, CP, CPEB2, CPNE4, CREBBP, CRK, CTBP2, CXXC1, CYB5B, DAPK1, DCAF5, DCBLD2, DENND1A,
DENND4A, DGKD, DHCR24, DHX36, DHX9, DIAPH1, DIAPH2, DIP2C, DNAAF9, DNAH14, DNAJC22, DNAJC5, DNM2, DNM3, DOCK4, DSG2, DSTN, DUSP16, ECHDC1, EEF2K, EFTUD2, EGFR, EIF3H, ELL2, ENAH,
ENO1, ENOSF1, EPB41L4A, EPC1, EPHX1, EPN2, EPS8, ERC1, ERC2, ERMP1, ETF1, ETFA, ETNK1, EVA1C, EYA4, EZR, FADS2, FAF2, FAM177A1, FBXO16, FCGBP, FGA, FGB, FGG, FHL2,
FN1, FOSL1, FOXK2, FTH1, FTL, FZR1, GALM, GALNT15, GAPDH, GBE1, GCNT3, GDF15, GGNBP2, GGT7, GLG1, GMCL1, GNAI1, GNB1, GNB5, GNE, GNPDA1, GNS, GOLGA4, GPBP1, GPC6,
GPCPD1, GPR107, GPRC5A, GPX2, GRAMD1A, GSPT1, GTF2IRD1, GULP1, HADHA, HAGH, HDAC8, HEATR5A, HELZ, HERC1, HERC2, HERC4, HGD, HIF1A, HMGCS1, HNRNPC, HORMAD1, HSP90AA1, HSP90B1, HSPA9, HSPG2,
IDH1, IGFBP3, IL13RA1, IL1R1, INO80, INPP4B, IREB2, ITCH, ITGAV, ITSN2, KCNT2, KDELR1, KEAP1, KIF13A, KIF18A, KIF5B, KLF5, KLHDC2, KMT2E, KRIT1, KRT18, KRT8, LAMB1, LAMC1, LAMTOR1,
LDHA, LIMD1, LITAF, LMAN2, LMNA, LMNB2, LMTK2, LPAR1, LPGAT1, LRBA, LRPPRC, LRRC23, LRSAM1, LSM14A, LUC7L, LURAP1L, LYPLA1, MAGI3, MALT1, MAP7, MAPK6, MCU, MDM2, MED13, MEF2A,
MEGF9, METAP2, METTL16, MGLL, MGST3, MIA2, MKLN1, MLXIP, MON2, MORF4L2, MTHFD1L, MTUS1, MUC5B, MUSK, MYADM, MYDGF, MYO19, MYO1B, MYO6, N4BP2L2, NAA25, NBAS, NBDY, NCEH1, NCOR1,
NEB, NEDD4, NETO2, NF1, NFAT5, NFE2L2, NFX1, NINL, NIPBL, NOP58, NPEPPS, NPM1, NR1D2, NRCAM, NRG1, NRIP1, NSRP1, NT5C2, NT5C3A, NTN4, NTRK3, NUBPL, NUFIP2, NUMB, NUP155,
OLA1, OS9, P4HB, PAFAH1B1, PATJ, PCDHB16, PCSK5, PCYOX1, PDE10A, PDE4B, PDIA6, PEAK1, PECR, PER2, PGAP1, PHACTR2, PHF20, PHLPP1, PIAS1, PIGB, PIP5K1A, PKM, PKP4, PLAUR, PLCB4,
PLP2, PLPP1, PM20D1, PNISR, POLR2A, PPA2, PPIB, PPP1R9A, PRKAR1B, PROC, PROCR, PRRC2C, PSAT1, PSME4, PTEN, PTGES2, PTGES3, PTGR1, PTPN12, PTPRK, PUM2, PYGB, QRICH1, R3HDM1, RAB10,
RAB1A, RAB6A, RAB7A, RALGAPB, RAP1B, RAPH1, RASAL2, RBL2, RBM33, RBPMS, RC3H1, RDH11, RHOT1, RHPN2, RIN2, RIOK3, RNF111, RNF145, RNF19A, RNF4, RPL37A, RPN2, RPS17, RPS19, RPS6KC1,
RRAS2, RTN4, SANBR, SCAF11, SCARB1, SEC24D, SEC31A, SERINC5, SERPINA2, SEZ6L2, SF3B2, SFXN5, SGCD, SH3KBP1, SIPA1L3, SIRT1, SLA2, SLC12A2, SLC22A3, SLC38A1, SLC38A2, SLC3A2, SLC4A7, SLC6A6, SLC7A5,
SLK, SLMAP, SLTM, SMCHD1, SMG1, SMOX, SNX1, SOCS4, SOS1, SPATS2, SPINT2, SPPL2A, SQSTM1, SREK1, SRFBP1, SRSF4, SSH2, SSR1, STAT3, STAT5B, STT3B, SUMF1, SUPT6H, SYAP1, SYT1,
TACC1, TACC2, TAF2, TAOK1, TAOK3, TBK1, TFG, TFPI, TFRC, TGIF1, TGOLN2, THRB, THSD7A, TIGAR, TM9SF3, TMBIM6, TMC5, TMCO1, TMED10, TMEM131, TMEM41B, TMOD3, TMTC2, TNFRSF10B, TNFSF15,
TNPO1, TNRC18, TPM4, TRA2B, TRPM7, TTC17, TTC27, TUBGCP5, TUFM, TULP3, TUT4, UBA2, UBAP2, UBE2R2, UBE3C, UBE4B, UBR3, UBR5, UGDH, UGGT1, UIMC1, UNC13B, UQCC1, URI1, USP22,
USP24, USP25, USP53, UTRN, VCL, VDAC2, VRK3, WDR20, WDR37, WDR43, WDR44, XIAP, XPNPEP3, YAF2, YAP1, YARS1, YWHAE, YWHAQ, ZFC3H1, ZMPSTE24, ZNF518A, ZNF644, ZNF875, ZSWIM6, ZZZ3

Set: A549 TEMSIROLIMUS 1ΜM 24H
